Organism: Homo sapiens
Source: Enrichr library RummaGEO DrugPerturbations 2025
Set type: genes differentially expressed after treatment with a drug or compound
Resource: https://rummageo.com/

Up-regulated or higher (340):
IL17C, TEAD2, UBB, JKAMP, ADAR, GBA1, GNS, SNURF, IFNAR1, SNRPN, TNFAIP2, IRF1, SLFN5, NFKBIA, H2BC21, MAGEA9B, GNPTG, OSGIN2, WDR93, MINPP1, C1GALT1C1L, CCL28, KIAA0319L, AMFR, IFITM1,
ISG15, IKBKB, IFNGR1, PILRA, TNFAIP8, TSPYL6, SLC5A12, TLR7, MAGEA11, ZNF267, ANKRD18A, FBLN1, SPAG1, OAS2, CXCL2, DCAF8, STAB1, PTPN1, NCCRP1, PNRC1, ABHD12, CYLD, IFITM3, IL33, TAPBP,
MAGEA4, IL4I1, NECTIN4, FAM227B, YPEL2, PTCHD4, NFKB1, BNIP3L, TAB3, EOGT, SLC37A2, A4GALT, SERPINA1, CRABP1, HES2, GCH1, PON3, GCNT2, CGB3, SYN2, ANKRA2, GPR137B, CCL13, SP140, RTN2,
CHRM5, HSPA4L, CSF3, GTSF1, STOM, PIK3R3, ECE1, RTN4RL2, GLB1, IL1A, EDNRA, ZC3H12A, HEXB, AMPD3, SDCBP, MAGEB2, PARP8, GNA15, PNPLA8, ATG13, SERPINB5, ELF3, BTG2, TNF, RFX2,
FHAD1, CD19, KCNS1, RFX5, RHOF, MYO7A, RUNX3, CHST2, PLEKHA5, PELI1, FASN, CYP17A1, ALAS1, TYROBP, SLC43A3, TMEM59, SEMA6B, ATP2B4, RRM2B, SERINC1, COL9A2, TNFRSF10C, RAB21, DNASE2, ZC3H12C,
REXO2, H2BC11, DDR1, C4orf36, KLC4, ACKR2, PML, NGFR, APOBEC3H, RHOH, EGLN1, CYP7A1, PERP, CR1L, IL18, SLC35E3, BHLHE22, MAP1LC3B, EDEM2, IRAK2, TP63, CHMP5, GRAMD1A, GPRC5A, ZNF610,
PCLO, ACSL5, IFIH1, CCL2, TLR8, TSKS, UBE2Z, KYNU, C1QTNF1, FTH1, CGNL1, CCDC69, TMEM68, PDE4B, CLEC19A, RIGI, RASD1, ATP6V1A, MMP9, TMEM138, VPS39, MDM2, PRB3, MIXL1, NPR1,
PLCH2, H3C7, NFE2L2, CD82, S100P, SLC39A8, SPATA18, XAGE1A, SP8, ZNF212, GBP4, EID3, BDKRB2, OPTN, C4A, MIER1, MYOC, BTN2A2, YPEL5, TNIP1, SMTNL1, GJA9, PDE4C, EDA2R, CHMP1B,
TMEM52B, H2AC25, CYB561A3, RPL17-C18orf32, PRKCD, CLN5, SBK2, LYPD3, PRXL2A, NMBR, LY6D, WBP2, CHIC1, LYNX1-SLURP2, NFKB2, LNX1, SPANXA2, PSEN1, ODF2L, H3C13, FAM216B, RELB, UXS1, ZNF582, IKBKE,
AKR1B1, TM7SF3, MYO18B, OGDHL, C16orf89, KRT23, SEMA4D, FGR, SAMHD1, RNASEH2A, H2BC15, AQP3, IER5, RBM47, LITAF, RIPK2, WTAP, ARL8B, TNFRSF4, CXCL1, MAPK15, BDKRB1, TDO2, MAP3K5, SLC43A2,
RRAGD, DENND1C, DHDH, PTGS2, ARPC1B, LY6E, SAA2, SAMTOR, AKR7A2, PIK3R6, AK3, SLC22A2, PBXIP1, PIGV, LTB, H2BC12, SOD2, GAGE12J, STAT5A, APOL1, C19orf38, PAGE2B, SSTR2, TRIM25, H2AC6,
TNFAIP6, SH2D6, GPR84, NDRG1, ZNFX1, TSPAN6, SLC18A2, H4C15, SCARF1, STAT4, CYTH4, TEKT4, CALHM3, SLC25A37, H2BC4, CXCL10, CCL8, TNFAIP3, OR7A17, NFKBIZ, H2BC5, OGFRL1, CFB, GRB7, NR5A1,
CEBPD, SLC11A2, NXT2, JUP, VWCE, CD46, MX1, PIM3, PDPN, SLCO3A1, MAGEC1, SLC7A4, RPS6KA1, CDC42BPG, NINJ1, CXCL11, NCOA7, GIMAP8, B4GALT5, GUCY2C, C19orf33, CTSL, MEFV, NAMPT, ZSCAN2,
BCL3, HPN, SH2B3, TIFA, SLC9A8, UBQLN2, APH1B, ACSL4, PTH2R, CTAG2, SLC26A9, KLHL21, IRAK3, PTGES, CALHM6

Down-regulated or lower (311):
AARS1 AARSD1 ABCB10 ABCE1 ABCF2-H2BK1 ACOD1 ADAMTS14 ADAMTS2 ADSL AIMP2 ALKBH2 ALYREF AP4B1 APPL2 ARHGAP11A ARHGAP23 ARHGEF10 ASL ASNS ATAD3A ATAD3B B4GALT2 BAG2 BARD1 BCL2L12
BLMH BOP1 BRF1 BZW2 C11orf24 CALM2 CAPN15 CAVIN1 CBX6 CCNA2 CCT6A CD84 CD8B2 CDC42EP1 CEP170B CHD1L CHMP6 CILP CISD3 CMPK1 COG5 COL16A1 COL1A1 COMMD1 COMMD7
COPZ2 CPSF1 CREB3L1 CRELD2 CRLS1 CS CSKMT CSTF2 CTU2 CYP20A1 CYTH3 DCAF13 DCTPP1 DDX1 DDX19A DDX49 DHDDS DKC1 DNAJA3 DNAJC5 DUS1L DVL3 EEF1AKMT4 EEF1B2 EEF2
EEF2KMT EEFSEC EHD2 EIF3B EIF3M EIF4E2 EIF4EBP1 EIF5B EPRS1 EPS15L1 ERI3 FAAP100 FAM216A FARSB FGF9 FGFRL1 FHOD1 FITM2 FKBP11 FLII FLNA FUBP1 FUS GALNT14 GDI2
GGCT GMFB GNB3 GNL3 GPATCH2 GRK6 GRWD1 GSE1 GTPBP3 HDLBP HNRNPA1 HNRNPAB HNRNPH1 HNRNPH3 HNRNPK HSP90AB1 HSPA5 HSPD1 IARS1 IFRD2 IMPDH1 INPP5A IPO4 IPO7 JPT2
JRKL KAT14 KCNB1 KCTD6 KDELR2 KDELR3 KLHDC3 KLHDC4 LDLR LDLRAP1 LMAN1 LOC102724560 LOXL4 LRFN4 LSM7 MAGEH1 MAP4 MARVELD1 MCU MDC1 MED8 METTL1 MORC4 MORF4L1 MPP3
MPV17L2 MRPL12 MRPL3 MRTO4 MSH6 MSRB3 MSTO1 MTA1 MTHFD1L MYBBP1A MYCBP MYL12A MYL6 MYO19 NAALADL2 NCKAP5L NHP2 NLE1 NLN NMD3 NME1 NME2 NOL6 NOLC1 NOP16
NPM3 NPRL3 NT5DC2 NUP93 OR51M1 OSBPL7 P3H4 PA2G4 PARD3B PCK2 PCSK7 PDCD11 PDLIM2 PFAS PHETA2 PHGDH PINX1 PLCB3 PMS1 PNN POLD2 POLR1E POTEF PPAN-P2RY11 PPIB
PPIL1 PPP1R14B PRELID3A PRICKLE1 PRKAR2A PROSER3 PRPF4 PRPS1L1 PSAT1 PUS7 PYCR1 PYCR3 PYDC1 R3HDM4 RAB14 RAB6A RABEPK RABGGTB RAD23B RAN RANBP1 RBM14-RBM4 RBM28 RBM3 RGMB
RHOBTB2 RPGRIP1L RPL10A RPL15 RPL18A RPL5 RPL6 RPS11 RPS16 RPS24 RPS6 RPS6KA4 RPS8 RPSA RRP9 RSL24D1 RTL10 RUSF1 RWDD1 SCN8A SEC23A SEC24D SEC61G SERBP1 SH3GL1
SIAH2 SKI SLC25A22 SLC5A6 SLC8A1 SLC9D1 SLX9 SMCO4 SNRPD2 SPARC SPCS2 SPOUT1 SRPRB SRSF1 SRSF2 STAC SUPT3H SWAP70 SWI5 SYNCRIP TAF4 TAGLN TANGO6 TBL2 TCEA1
TCERG1 TGFB1I1 THOP1 TIAL1 TIMCC TIMM22 TIMM8A TIPIN TMED2 TMED7-TICAM2 TRA2B TRAF5 TRAM2 TRAP1 TRMT13 TSEN15 TSLIG3A TULP3 UBA5 UBE2K VARS1 VGLL3 VWC2L WASF2 WDR4
WDR46 WDR5 XPO5 ZBTB47 ZBTB48 ZBTB9 ZFAND1 ZMYND11 ZNF593 ZNF771 ZZZ3

Set: GSE216757 4 V 2 DECITABINE HUMAN
Study: GSE216757
